# Furosemide_SNU-423

Organism: Homo sapiens
Source: Harmonizome dataset Tahoe Therapeutics Tahoe 100M Perturbation Atlas
Set type: drug perturbation
Association: gene-drug perturbation associations by differential expression of gene following drug perturbation
Measurement: gene expression by RNA-seq

Furosemide perturbation in SNU-423 cell line (Tahoe Therapeutics)

Increased expression (100):
NDRG1, VEGFA, FTH1, BNIP3, HSP90B1, GBE1, P4HA1, KCNMA1, IGFBP3, ENO1, MT2A, HLA-E, EEF2, ADM, STC1, LRRFIP1, AHNAK, TMSB4X, ELL2, PABPC1, MXI1, NAP1L1, SPTBN1, ARRDC3, SQSTM1,
HSP90AB1, ZNF292, PLOD2, FNIP1, CANX, PFKFB3, ZMIZ1, MAGI2, ERO1A, HLA-C, RPS3, KDM3A, BACE2, RBPJ, BNIP3L, UGCG, OGA, COL6A3, CDK19, DDIT4, LOXL2, ESYT2, HLA-A, MYH9, RHOBTB3,
SLC2A1, ERRFI1, DOCK5, RPS8, ATXN1, ANXA2, FMNL2, EIF4G2, HDAC9, ARFGEF3, BHLHE40, EEF1A1, SLC2A3, RPS12, WDFY1, CUL4B, HIVEP2, SMAD3, FAM13A, VAC14, IGFN1, ANXA1, PGM3, KDM2A, POFUT4,
SMAP1, CRYBG3, GOLGB1, PGK1, HOOK2, GOLGA4, P4HB, HLA-B, SLC41A2, KIF13A, RND3, AKAP9, GAPDH, COL5A1, TRIO, KMT2E, MLPH, TRAM2, PDE10A, DSCAM, EGLN1, UBA6, SRRM2, LPP, TMEM132D

Decreased expression (100):
- VIM (vimentin)
- FRMD4A (FERM domain containing 4A)
- TMSB10 (thymosin beta 10)
- FN1 (fibronectin 1)
- VCL (vinculin)
- GLIS3 (GLIS family zinc finger 3)
- IQCJ-SCHIP1 (IQCJ-SCHIP1 readthrough)
- DCBLD2 (discoidin, CUB and LCCL domain containing 2)
- EXT1 (exostosin glycosyltransferase 1)
- FTL (ferritin light chain)
- ABCA1 (ATP binding cassette subfamily A member 1)
- BICC1 (BicC family RNA binding protein 1)
- SCD (stearoyl-CoA desaturase)
- EDIL3 (EGF like and discoidin domains 3)
- TPM4 (tropomyosin 4)
- PAPPA (pappalysin 1)
- RIGI (RNA sensor RIG-I)
- HMGA2 (high mobility group AT-hook 2)
- ZFAND3 (zinc finger AN1-type containing 3)
- VCAN (versican)
- KYNU (kynureninase)
- RPS24 (ribosomal protein S24)
- CADM1 (cell adhesion molecule 1)
- PTPN12 (protein tyrosine phosphatase non-receptor type 12)
- RPL23 (ribosomal protein L23)
- PALLD (palladin, cytoskeletal associated protein)
- CASK (calcium/calmodulin dependent serine protein kinase)
- OSMR (oncostatin M receptor)
- RPLP1 (ribosomal protein lateral stalk subunit P1)
- EGR1 (early growth response 1)
- MARCKS (myristoylated alanine rich protein kinase C substrate)
- CENPF (centromere protein F)
- CTSD (cathepsin D)
- TNNC1 (troponin C1, slow skeletal and cardiac type)
- ADAM12 (ADAM metallopeptidase domain 12)
- CLMP (CXADR like cell adhesion molecule)
- TAPBP (TAP binding protein)
- INHBA (inhibin subunit beta A)
- PHLDB2 (pleckstrin homology like domain family B member 2)
- CLIC4 (CLIC family member 4)
- NHS (NHS actin remodeling regulator)
- VMP1 (vacuole membrane protein 1)
- YWHAZ (tyrosine 3-monooxygenase/tryptophan 5-monooxygenase activation protein zeta)
- FNDC3B (fibronectin type III domain containing 3B)
- RRBP1 (ribosome binding protein 1)
- SLC38A1 (solute carrier family 38 member 1)
- TOP2A (DNA topoisomerase II alpha)
- MAP4 (microtubule associated protein 4)
- THBS1 (thrombospondin 1)
- IL6 (interleukin 6)
- MAML2 (mastermind like transcriptional coactivator 2)
- RBM39 (RNA binding motif protein 39)
- HMGA1 (high mobility group AT-hook 1)
- TUBB (tubulin beta class I)
- NAMPT (nicotinamide phosphoribosyltransferase)
- ZNFX1 (zinc finger NFX1-type containing 1)
- RNF24 (ring finger protein 24)
- ATRX (ATRX chromatin remodeler)
- NAV1 (neuron navigator 1)
- TPM1 (tropomyosin 1)
- DLG1 (discs large MAGUK scaffold protein 1)
- ARPC2 (actin related protein 2/3 complex subunit 2)
- COL1A1 (collagen type I alpha 1 chain)
- SMURF2 (SMAD specific E3 ubiquitin protein ligase 2)
- KRT19 (keratin 19)
- AFAP1 (actin filament associated protein 1)
- ENO2 (enolase 2)
- DENND5A (DENN domain containing 5A)
- WTAP (WT1 associated protein)
- SFRP1 (secreted frizzled related protein 1)
- GNAS (GNAS complex locus)
- RPL31 (ribosomal protein L31)
- P4HA2 (prolyl 4-hydroxylase subunit alpha 2)
- MSN (moesin)
- SERINC3 (serine incorporator 3)
- ACSL4 (acyl-CoA synthetase long chain family member 4)
- RPS21 (ribosomal protein S21)
- FBXO11 (F-box protein 11)
- MAP1B (microtubule associated protein 1B)
- ITGB1 (integrin subunit beta 1)
- UBE2E2 (ubiquitin conjugating enzyme E2 E2)
- RTN4 (reticulon 4)
- ERBIN (erbb2 interacting protein)
- PKM (pyruvate kinase M1/2)
- NR3C1 (nuclear receptor subfamily 3 group C member 1)
- HNRNPU (heterogeneous nuclear ribonucleoprotein U)
- PLPP3 (phospholipid phosphatase 3)
- POTEF (POTE ankyrin domain family member F)
- PARP14 (poly(ADP-ribose) polymerase family member 14)
- ACTN1 (actinin alpha 1)
- FRMD5 (FERM domain containing 5)
- USP9X (ubiquitin specific peptidase 9 X-linked)
- IER3 (immediate early response 3)
- SOX4 (SRY-box transcription factor 4)
- TM9SF3 (transmembrane 9 superfamily member 3)
- EPSTI1 (epithelial stromal interaction 1)
- STAT1 (signal transducer and activator of transcription 1)
- CDH13 (cadherin 13)
- SMAD2 (SMAD family member 2)
- DDX17 (DEAD-box helicase 17)
